# CDC42

Organism: Homo sapiens
Source: Harmonizome dataset LINCS L1000 CMAP CRISPR Knockout Consensus Signatures
Set type: gene perturbation
Association: gene-gene associations by differential expression of gene A following perturbation of gene B
Measurement: gene expression by L1000 assay

cell division cycle 42. The protein encoded by this gene is a small GTPase of the Rho-subfamily, which regulates signaling pathways that control diverse cellular functions including cell morphology, migration, endocytosis and cell cycle progression. This protein is highly similar to Saccharomyces cerevisiae Cdc 42, and is able to complement the yeast cdc42-1 mutant. The product of oncogene Dbl was reported to specifically catalyze the dissociation of GDP from this protein. This protein could regulate actin polymerization through its direct binding to Neural Wiskott-Aldrich syndrome protein (N-WASP), which subsequently activates Arp2/3 complex. Alternative splicing of this gene results in multiple transcript variants. Pseudogenes of this gene have been identified on chromosomes 3, 4, 5, 7, 8 and 20. [provided by RefSeq, Apr 2013] (NCBI Entrez Gene Database, 998)

Increased expression (249):
TGFBI PRDX2 PCNA COL4A5 MAP7 ACADVL MCOLN1 FIS1 S100A4 GRIA2 NEAT1 LPCAT1 AKR1C3 DNAJA3 RBPMS ACSL1 RXRA PGGHG TCTA PHACTR2 CXCL9 PLCB3 OGT MET SERPINF1
PRF1 DST HLA-C TPSAB1 SPON2 MMP2 COL4A2 VAMP1 BASP1 TBX3 SERPING1 SEPTIN10 CXCL10 PTK2 PILRB HSPB8 ABCA2 SIK1 PROCR HMG20B GCLC C1QB TGM2 DAPK1 CPB1
AKT1 NEFH IRS2 OSBPL10 PMP22 CXCL11 AKR1C1 IDO1 CUX1 TENT5A SKIC2 STAT6 COL4A6 UBE3C ANKRD10 LGR5 IFI44L DIXDC1 MS4A6A CROCCP2 SMAD7 MTCL1 HLA-F TIMP3 CLPX
IFITM1 HLA-G RERE CCN3 BSG RALGDS DKFZP586I1420 LY6E CD55 RAPSN CXCL13 TMEM158 P4HB CEACAM5 LUM FEN1 RABEP2 DCLK1 HLA-B APLP2 CD320 TPM2 MAN2A1 NKG7 C1QA
SNRNP70 PGAM1 IL32 SLC29A1 SPOCK1 FCER1G PAFAH1B1 RBM26 CPS1 LGALS8 SLCO4A1 CDC37 NOTCH2NLA TNFSF10 TNFAIP2 FRY DMPK C1S ADARB1 IMPA2 NAPA AZGP1 MPHOSPH8 EFR3A KRT7
MAGED1 IFITM3 BIN1 CEBPA INPP5A KCNK3 KCTD14 TRAPPC3 AHNAK2 ARHGEF10 CDC34 ZMYM2 RIN2 PNISR COPS7A AMACR ZDHHC11 PBXIP1 SKP2 CALCOCO1 ACACA PCLAF EDRF1 GPNMB ACTN4
ITGA7 ATG4B KANK2 CPA3 AKR1B1 PPL UBR2 EML3 CITED2 IGF2R USP32P2 PPFIA1 OAS3 TOX3 PACSIN2 GSTP1 MX2 SOD2 INPPL1 MEST STK25 TIMP1 CD46 APOD BCHE
LTBP2 HSD17B6 ENTPD4 SLC1A3 IL18 AXL AKR1C2 DSTN KIAA0930 MICU2 PRUNE2 IRF9 TSKU FCER1A MKNK1 CSAD RHOB UBA1 LUC7L3 RPL10 SH3BP4 BAZ2B BAG1 HSPA4L POLR1D
RBM6 ARID4B GNLY RBFOX2 GABRE ABL1 KRT17 SLC6A8 LGALS1 IL2RB PPM1A INPP4A GRAMD4 NUCB1 ENPP2 SLCO2B1 LYPD3 RTN2 TENT4A TYMS HDC PRKCZ TRIO DENND4C TSPAN13
STIP1 FBXW12 COMP AIM2 LSS NDNF KLRF1 SLC39A6 SLIT2 LMO3 PIN1 SFTPC TRIP6 TYROBP NIT1 SIGLEC1 SLTM GNE ARGLU1 SNX1 GUSBP3 CASP2 KMT5B TSPAN9

Decreased expression (250):
CDC42, PITX3, PEG3, GSTM3, ADD3, S100A7, BAMBI, CXCL12, AK4, PEG10, TSPYL5, MLF1, GLOD4, ARID4A, LCN2, FCGBP, MARCKS, DLK1, CA12, HSD11B2, SRPX, GPM6B, ID3, RIPK2, DAXX,
CD200, SGCE, HTRA1, ATP6V1H, LCP1, ANXA1, GABRP, FAM171A1, ALCAM, RRAGD, HEY1, HOMER1, ACTA2, ARHGAP15, NDUFB5, TUBB2B, DEFB1, GMFG, AZIN1, NT5E, STK10, PADI2, CLDN8, ACAT2, UMOD,
MAP2K6, MAL, RGS4, FABP7, CALB1, MCTP1, CAST, CEBPD, FGFR4, AREG, PLPBP, PHLDA1, RPL26L1, THBS1, PDCD4, LYPLA1, UBE2E3, ZC2HC1A, KRT23, TP53I3, TM4SF1, PTDSS1, SLPI, KCTD12, H1-10,
C1orf54, SRPRB, SERPINA5, PCSK1N, SLC12A1, CLDN10, ANK2, CTSG, DEFA4, SCGB2A1, AHCY, IFT52, FAM107A, MT1H, CD52, FAR2, NDN, C7, MT1F, DPEP1, KRT5, NPHS2, CHPT1, LXN, DKK1,
HSPA2, ALB, F2RL1, TYRP1, RAP1B, GCH1, CYP1B1, ELOVL2, BCAS2, PI3, SORT1, ASRGL1, CAMK2N1, MT2A, SELL, FABP5, LEFTY1, KRT19, PDGFRA, EFHD1, SST, PRKAR2B, COLEC11, TFRC, DHRS3,
NPTX2, IL6ST, ATP1A1, CDH1, AKT3, CDKN1B, DOK5, KCNF1, LRRN3, CRABP1, FZD6, HSPD1, TSNAX, TCF21, MT1HL1, RGCC, PROM1, RPA3, FOS, LINC00623, MPO, MPC1, ANGPT2, PEX2, EAPP,
FOXG1, MACIR, PTGER2, BTG3, RCAN1, CLEC2B, SV2A, GYPC, MRPL19, ATF3, CSRP2, ARL6IP1, KLF2, RCN2, MRPS16, ATRAID, RGS10, PLPPR4, KRT81, EBAG9, GUCY1A1, RXYLT1, KCNJ1, CLTB, TCEA1,
NUP93, SERPINA3, CLDN7, RUVBL1, PRKCA, SET, VTCN1, NAP1L1, BPI, PLLP, KCNJ16, DDX11, MSMO1, SPINK1, PLK1, CLEC11A, CEBPG, EVI2A, DPYD, BHLHE41, LY75, LMO2, SCN3A, ALDOB, MGP,
PRKCQ, ARMCX2, PHACTR1, TRPV2, ZFAND1, TMEM38B, PMP2, CGRRF1, RIPOR2, ATP1B3, KLK10, SLC5A6, EFEMP1, MDK, CCNI, CIAO3, BCL10, TFPI, MRPL18, SARS1, ZFP36L2, LCMT1, PODXL, UGT2B28, DPH5,
PLAT, KRT15, RIOX2, GATM, CD59, NGRN, ATG3, SLC22A8, MUC5AC, UCHL1, TNIP1, ANXA6, BIRC3, PARL, MT1G, RIMBP2, ADM, DMAC2L, CLC, NHS, CCNH, OLFML3, LYRM1, SLC7A7, COX4I1

Link: https://ncbi.nlm.nih.gov/gene/998
